Set: AB-87-II61_10uM
Species: Homo sapiens
Database: Harmonizome dataset NIBR DRUG-seq U2OS MoA Box Gene Expression Profiles
Description: Dose=10uM, 2-(3,4-Dichlorobenzylidene)hydrazinecarboximidamide, Neuropeptide FF Receptor 2 (NPFF2) Agonists targeting NPFFR2 (Novartis, 9573348)
Link: https://pubchem.ncbi.nlm.nih.gov/compound/9573348
Set type: drug perturbation
Association: gene-drug perturbation associations by differential expression of gene following drug perturbation
Measurement: gene expression by RNA-seq

Increased expression (86):
- GAPDH (glyceraldehyde-3-phosphate dehydrogenase)
- ATP6V0B (ATPase H+ transporting V0 subunit b)
- CSNK2B (casein kinase 2 beta)
- TGM2 (transglutaminase 2)
- KISS1 (KiSS-1 metastasis suppressor)
- RPL35 (ribosomal protein L35)
- FDFT1 (farnesyl-diphosphate farnesyltransferase 1)
- ITM2C (integral membrane protein 2C)
- LAMTOR4 (late endosomal/lysosomal adaptor, MAPK and MTOR activator 4)
- CDPF1 (cysteine rich DPF motif domain containing 1)
- SCD (stearoyl-CoA desaturase)
- SAA2 (serum amyloid A2)
- HDAC5 (histone deacetylase 5)
- CD63 (CD63 molecule)
- BAX (BCL2 associated X, apoptosis regulator)
- IL18 (interleukin 18)
- DHCR7 (7-dehydrocholesterol reductase)
- MVD (mevalonate diphosphate decarboxylase)
- MYL2 (myosin light chain 2)
- FAU (FAU ubiquitin like and ribosomal protein S30 fusion)
- ROMO1 (reactive oxygen species modulator 1)
- NNMT (nicotinamide N-methyltransferase)
- RPS15 (ribosomal protein S15)
- FDPS (farnesyl diphosphate synthase)
- SSR4 (signal sequence receptor subunit 4)
- ID3 (inhibitor of DNA binding 3)
- CTSB (cathepsin B)
- CRYAB (crystallin alpha B)
- SH3D19 (SH3 domain containing 19)
- RPL18A (ribosomal protein L18a)
- PHPT1 (phosphohistidine phosphatase 1)
- EPHA2 (EPH receptor A2)
- C19orf33 (chromosome 19 open reading frame 33)
- GUK1 (guanylate kinase 1)
- RPL23 (ribosomal protein L23)
- VTA1 (vesicle trafficking 1)
- APRT (adenine phosphoribosyltransferase)
- NPC2 (NPC intracellular cholesterol transporter 2)
- LRRC8A (leucine rich repeat containing 8 VRAC subunit A)
- RPS19 (ribosomal protein S19)
- RPL37 (ribosomal protein L37)
- SDC4 (syndecan 4)
- RHOC (ras homolog family member C)
- MS4A15 (membrane spanning 4-domains A15)
- IFITM3 (interferon induced transmembrane protein 3)
- RPLP2 (ribosomal protein lateral stalk subunit P2)
- NOP53 (NOP53 ribosome biogenesis factor)
- TM4SF1 (transmembrane 4 L six family member 1)
- ERG28 (ergosterol biosynthesis 28 homolog)
- SOAT2 (sterol O-acyltransferase 2)
- PHLDA3 (pleckstrin homology like domain family A member 3)
- KCNH4 (potassium voltage-gated channel subfamily H member 4)
- DNAJC8 (DnaJ heat shock protein family (Hsp40) member C8)
- RPL37A (ribosomal protein L37a)
- NR4A1 (nuclear receptor subfamily 4 group A member 1)
- RNASEK (ribonuclease K)
- FDX2 (ferredoxin 2)
- GALE (UDP-galactose-4-epimerase)
- TMEM147 (transmembrane protein 147)
- TAC4 (tachykinin precursor 4)
- ALPL (alkaline phosphatase, biomineralization associated)
- GRINA (glutamate ionotropic receptor NMDA type subunit associated protein 1)
- QPRT (quinolinate phosphoribosyltransferase)
- ITGB5 (integrin subunit beta 5)
- RPL15 (ribosomal protein L15)
- AVPI1 (arginine vasopressin induced 1)
- S100A6 (S100 calcium binding protein A6)
- DPM3 (dolichyl-phosphate mannosyltransferase subunit 3, regulatory)
- CSNK1E (casein kinase 1 epsilon)
- BLOC1S1 (biogenesis of lysosomal organelles complex 1 subunit 1)
- ANO2 (anoctamin 2)
- LGALS3BP (galectin 3 binding protein)
- PTP4A3 (protein tyrosine phosphatase 4A3)
- HTN1 (histatin 1)
- TNNI3 (troponin I3, cardiac type)
- RPS25 (ribosomal protein S25)
- MMP14 (matrix metallopeptidase 14)
- LRRC75A (leucine rich repeat containing 75A)
- RPL19 (ribosomal protein L19)
- MAN1C1 (mannosidase alpha class 1C member 1)
- BEX2 (brain expressed X-linked 2)
- FADS2 (fatty acid desaturase 2)
- UBC (ubiquitin C)
- SQSTM1 (sequestosome 1)
- TIMP1 (TIMP metallopeptidase inhibitor 1)
- SCARA3 (scavenger receptor class A member 3)

Decreased expression (44):
- RRM2 (ribonucleotide reductase regulatory subunit M2)
- DHRS2 (dehydrogenase/reductase 2)
- RBM3 (RNA binding motif protein 3)
- PHGDH (phosphoglycerate dehydrogenase)
- HSPA1A (heat shock protein family A (Hsp70) member 1A)
- TPM1 (tropomyosin 1)
- JPT1 (Jupiter microtubule associated homolog 1)
- MT1X (metallothionein 1X)
- MT1E (metallothionein 1E)
- TOP2A (DNA topoisomerase II alpha)
- CLU (clusterin)
- UBE2C (ubiquitin conjugating enzyme E2 C)
- RUVBL1 (RuvB like AAA ATPase 1)
- STMN1 (stathmin 1)
- TFDP1 (transcription factor Dp-1)
- EDN2 (endothelin 2)
- MTHFD2 (methylenetetrahydrofolate dehydrogenase (NADP+ dependent) 2, methenyltetrahydrofolate cyclohydrolase)
- POTEF (POTE ankyrin domain family member F)
- CENPF (centromere protein F)
- PCLAF (PCNA clamp associated factor)
- SUMO2 (small ubiquitin like modifier 2)
- HNRNPD (heterogeneous nuclear ribonucleoprotein D)
- KRT75 (keratin 75)
- ANKRD2 (ankyrin repeat domain 2)
- CALM2 (calmodulin 2)
- TMEM200C (transmembrane protein 200C)
- CDCA3 (cell division cycle associated 3)
- STX2 (syntaxin 2)
- MCM3 (minichromosome maintenance complex component 3)
- TUBB2B (tubulin beta 2B class IIb)
- MAP1B (microtubule associated protein 1B)
- CHAC1 (ChaC glutathione specific gamma-glutamylcyclotransferase 1)
- DNMT1 (DNA methyltransferase 1)
- CNN1 (calponin 1)
- ANP32B (acidic nuclear phosphoprotein 32 family member B)
- EIF6 (eukaryotic translation initiation factor 6)
- TIMP3 (TIMP metallopeptidase inhibitor 3)
- MCAM (melanoma cell adhesion molecule)
- TUBB4B (tubulin beta 4B class IVb)
- GLIPR2 (GLI pathogenesis related 2)
- PKM (pyruvate kinase M1/2)
- KIF2C (kinesin family member 2C)
- SAFB (scaffold attachment factor B)
- MEPCE (methylphosphate capping enzyme)
